Gene set: Melphalan-12 mg/kg in CMC-Rat-Spleen-5d
Species: Rattus norvegicus
Database: Enrichr library DrugMatrix
Set type: genes differentially expressed in rat or human cells and tissues after a compound
Resource: https://ntp.niehs.nih.gov/drugmatrix/

Up-regulated or higher (307):
Abcc1, Acta2, Adgre5, Aif1, Aldh3a2, Alox15, Ankrd13c, Anxa1, Apoe, Araf, Arf4, Arhgdib, Arl5c, Arpc1b, Arrb2, Atp1b3, Atp5f1c, Atp5f1d, Atp5mc1, Atp5mc2, Atp5pb, Atp5po, Bcas2, Bnip3l, Bpgm,
Btg2, C17h6orf62-ps1, C1qb, C1qc, Ca2, Calm2, Cblb, Ccdc12, Ccdc47, Ccl5, Ccl6, Ccnt2, Ccz1, Cd36, Cd37, Cd48, Cd53, Cd63, Cd74, Cdc25b, Cdc42, Cept1, Cert1, Cfl1, Clec4a3,
Clk2, Clta, Cltc, Clu, Cnot7, Cnp, Comt, Coro7, Cox5a, Cox7a2l, Cp, Cpb1, Creg1, Crlf3, Csrp1, Cstb, Ctsh, Ctss, Cul3, Cxcl12, Cycs, Ddx50, Ddx6, Dek, Dennd5a,
Dnaja2, Dnajc9, Dock8, Dsp, Dstn, Dynll1, Dyrk2, Ece1, Eef1b2, Eef1e1, Eef1g, Eif2s2, Eif5b-ps1, Etnk1, Ets1, Ewsr1, Fcmr, Fech, Fmnl1, Fnbp4, Fundc1, Gabarap, Gdi2, Gmfg, Gpnmb,
Gspt1, Gypc, H2az2, Hck, Hectd1, Hemgn, Hipk1, Hmga2, Hmgn1, Hmox1, Hnrnpa1, Hnrnpf, Hnrnpk, Hopx, Hp1bp3, Hprt1, Hrg, Hspa5, Hspa8, Hspe1, Iah1, Id3, Ifit1, Ifngr1, Il2rg,
Inhbe, Inpp5b, Inpp5f, Irf1, Irf2bpl, Irf7, Irf9, Jmjd1c, Kcna2, Pnp, Lamtor2, Lck, Lcp1, Ldhal1, Lgals3, Lgals3bp, LOC100910973, LOC120101643, LOC120102456, LOC498277, LOC641523, Lyz2, Man2c1, Marchf6, Mast3,
Mau2, Mfge8, Mgp, Mki67, Mob1a, Morc3, Mrfap1, Mrpl18, Mrpl9, Mycbp2, Myh9, Nap1l4, Nedd4, Nek9, Ninj1, Nop53, Notch2, Npm1, Npy, Nrep, Nup153, Nxt1, Oas1k, Oxa1l, P4hb,
Pabir1, Pcbp1, Pecr, Pgk1, Pilrb2l2, Pip4k2a, Plac8, Plcg1, Pnrc2, Pon2, Popdc2, Ppp1cc, Ppp2r1b, Prdx1, Prdx2, Prex1, Psma1, Psma2, Psma4, Psma5, Psmb9, Psme2, Ptcd3, Ptpn11, Ptpn18,
Ptprc, Rab11b, Rab29, Rab5if, Rab6a, Rac1, Rack1, Rad23b, Ranbp9, Rasa3, Rb1, Rbm3, Rbm39, Rere, Rgs19, Rheb, Rhoa, Rnasek, Rnf130, Rpl10, Rpl10a, Rpl12, Rpl29, Rpl32, Rpl39,
Rps11, Rps19, Rps20, Rps5, Rps6, Rps7-ps20, Rpsa, Rsad2, RT1-Da, RT1-DMb, S100a4, S100a9, Sash3, Sec11a, Secisbp2l, Selenof, Selenop, Selenow, Septin9, Serpinb9, Sh2b2, Sh3bgrl3, Shisa5, Slc25a3, Slc25a36,
Slc38a2, Slc40a1, Sltm, Slu7, Smap2, Snrpb, Snrpel1, Snw1, Snx2, Sp110, Sp140, Sptbn1, Srgn, Srrm2, Srsf11, Ssr2, Stk10, Stmp1, Swi5, Tagln, Tagln2, Tardbp, Tbc1d14, Tbce, Tcf7,
Tcp11l2, Tfrc, Tgoln2, Tln1, Tmcc2, Tmed2, Top1, Tpm4, Trak2, Tram1, Trim5, Trir, Tsc22d1, Tsc22d4, Ttyh3, Txn1, Ucp2, Uhrf2, Usp18, Vcam1, Vdac3, Vps51, Wbp2, Wdr1, Wipf1,
Xpo7, Ybx1, Ybx3, Zcchc7, Zfc3h1, Zfp36l1, Zup1

Down-regulated or lower (293):
Med25, Nptxr, Mmp14, Eln, Ddx24, Spc24, Macroh2a1, Urod, Tnpo3, Smad5, Fbxw5, Kcnn4, Itpa, Maf, Runx1, Adam15, Rps3a, Gstt3, Cdca8, Prf1, Ahdc1, Hk1, Rcn3, Pitpnm1, Ccdc22,
Ttn, Erp29, Rabl6, Mknk1, Wdr12, Anapc5, Lig1, Rbbp7, Arid2, Eif5, Dnajc15, Fgf9, Cops6, Gstp1, Rbis, Ubald1, Dnpep, Ptpn6, Clk4, Sparc, Tmem50a, Tmem176a, Alas2, Arl2bp, Dusp11,
Rbm17, Maml3, Sycn, Slpi, Acly, Mcpt1, Zmat2, H1f0, Tnfrsf9, Pkig, Anapc15, Supt16h, Txnip, Per1, Psmc4, Rbm8a, Psmd13, Atp5mc3, Stk38, LOC366772, Sdf2l1, Ube2z, Nlgn2, Jchain, Nudt16l1,
Mogs, Phb2, Rhoc, Haus4, Prc1, Bcr, Ppp3ca, Tmem223, Rpf2, Prps1, Ptpa, Ubl4a, Atp6v1c1, Phldb1, Arhgef18, Khk, RGD1563521, Casp2, Racgap1, Dusp2, Fcna, Odc1, Emc10, Sdcbp, Polr2i,
Flna, Akr1a1, Usf2, Hmgn3, Trim35, Lypla2, Tor1aip1, Ints13, Bles03, LOC682217, Lmo4, Arap1, Bacc1, Incenp, B3GNT1, Vdac2, Ndufb8, Fbxo7, Pom121, ARD1, Lsp1, Vim, Septin1, Rhog, Atp1b1,
Dis3l, Rps17, Mrps33, Actl6a, Baz1b, Ap2m1, Ubqln4, Ctdsp1, Fcgrt, Ypel3, Pola2, Bach1, Triobp, Cpa1, Tle5, Nup93, Ncln, Wtap, Ypel4, Cdkn2c, Cbx6, Prph, Lzts2, Rela, Mrpl28,
Oasl, Zeb1, Cxxc5, Uqcc2, Lamtor4, Atg101, Plpp3, Ptp4a3, Rai14, Ehd2, Cnot9, Kmt5c, Fancd2, Comtd1, Stmn1, Psmb10, Glul, Ndufb11, Psme4, Nme1, Spon2, Banf1, Syk, Sumo3, Zfp219,
Tmem256, Ctbp1, Gpat4, Tst, Zfp36l2, Hbs1l, Cops4, Tmem38a, Anp32e, Clps, Ndufs7, Sert1, Rpl21, Pygo2, Cggbp1, Cuta, Alad, Nap1l1, Pbx3, Cnpy3, Timm13, Cenpt, Cc2d1b, Pitpnb, Sdhb,
Arl6ip5, Dhrs11, Gpsm3, Dennd4b, Ppp1r18, Rexo2, Puf60, Phpt1, Sfpq, Galnt2, Gda, Prg2, Carhsp1, Zdhhc16, S100a16, Limd2, Rnps1, Zfand6, Atp6v0b, Guk1, Tarbp2, Lat, Csde1, Psmb3, Ciapin1,
Brd7, Tubb4b, Orm1, Adnp, Mrpl17, Ibsp, Rps10, Copz1, Ubl3, Myh11, Dpp4, Mpp1, Gga3, Rpl6, Ctsf, Phlda3, Cybc1, Pmvk, Cdk1, Rarres2, Isca1, Psmb7, Isyna1, Cox14, Gata1,
Sub1, Pts, Atp13a1, Fam120a, Phf21a, Nme2, Ptprj, Lamp1, Calm3, Tmem14c, Rnf19a, Utp3, Sars1, Naxe, Mbd3, Pcolce, Maf1, Stt3b, St3gal5, Mvd, Cyb561a3, Fip1l1, Ldha, Gpx3, Cox19,
Tmem134, Sae1, Map2k5, Ncaph2, Tubb5, Abcb6, Rps8, Adora3, Kifc1, Tpt1, Capg, Cavin3, Sf3b2, Glod5, Tyrobp, Kel, Polr1h, Hmgb2
